Organism: Homo sapiens
Source: Enrichr library LINCS L1000 Chem Pert
Set type: genes differentially expressed after treatment with a drug or compound
Resource: https://clue.io/

Up-regulated or higher (87):
AK2 ALG8 AMT AMZ2 ANXA2P1 APBA1 ARHGEF3 ARIH1 BIRC2 BMP10 BSPRY BTF3P11 C2orf68 C5 CBLL1 CCL25 CCT8 CD44 CDK10 CENPC CORO1A CREB3L1 CYP51A1 DECR2 DGCR11
DICER1 DMWD DTL ECEL1 EDA ELP4 EML3 EPOR FBXL12 FOXRED2 FRS2 GRN GTF2H3 GUCY1B1 HADHA HDC HEMK1 HFE HIGD1B HIGD2A HLF HNF4G HOMER2 HSP90B1 HSPH1
HUS1 IFNA10 IGHM ITGA2B ITGA4 ITPR1 KANSL1L KATNA1 KIRREL1 MAP2K2 MEIS3P1 MPC2 MTMR7 NBR1 NCR3 NR0B1 NR0B2 NREP OLFML2B OSM PBX1 PGRMC1 PKP3 PLPBP PMEPA1
POU5F1P4 PTK2B PYGL SPACA9 STIMATE SYNGR3 TLCD3A TRIM13 UBE3B URI1 UTP14A ZNF586

Down-regulated or lower (57):
CEP135 BHLHE40 CACNB1 BEX4 EPAS1 COX7B CLN3 DAXX EXOSC2 RASA1 ALDOA CLEC1B NMT1 CALU ARHGAP32 WASHC3 SMNDC1 CLEC7A CYP2A7 ARHGAP33 BLMH PLSCR1 COX7A2 PCM1 ACTL8
CLN5 AURKA FAM149B1 ADAMTS7 CTSE BNIP3L BCAR3 LYRM1 DUSP7 DCAF8 BBLN AMBN APPBP2 HESX1 ATF7IP ZNF274 PPP1R14B ARHGAP25 AK2 HBB HDAC6 ARID5B MTCL1 BAIAP3 BRD4
IRF5 ATXN7L1 EIF5A CDC14A KCNK5 CA4 IMPDH1

Gene list: CPC012 HCC515 6H-k784-3187-10.0
